Organism: Homo sapiens
Source: Enrichr library LINCS L1000 CRISPR KO Consensus Sigs
Set type: genes differentially expressed after knockdown, knockout, mutation or overexpression of the named gene
Resource: https://maayanlab.cloud/sigcom-lincs/#/Download

Up-regulated or higher (247):
ABHD5, ABLIM1, ACAA1, ACTA2, ADD3, ADGRL2, ADI1, AKR1B1, ALOX5AP, ANK2, ANO10, ANXA1, ANXA3, AQP3, ARHGDIB, ASAP1, ASCL1, ASXL2, ATF3, ATG3, ATP1A2, ATP5PD, ATP8B1, AZU1, B4GALT4,
BBOX1, BCAT1, BCL2A1, BTG3, CA12, CA2, CALML3, CALML5, CAMP, CCN1, CD55, CDKN1A, CEACAM5, CEACAM6, CEMIP, CIB1, CLC, CLCA2, CLCA4, CLDN8, CLTB, CNN3, COMT, COQ9, CRABP2,
CRISP3, CRYAB, CSRP2, CST6, CSTA, CTSG, CXCL14, CXCL5, CXCL8, CYB5R1, CYP4B1, DDX21, DEFA4, DEFB4A, DHRS2, DKK1, DNMT3A, DSC3, DSG3, DUOX1, ECM1, EDN3, ELANE, EYA2, F3,
FABP4, FABP5, FAR2, FDXR, FGF1, FGFBP1, FHL2, FSCN1, GABARAPL2, GAPDH, GJA1, GLTP, GM2A, GPM6B, GPRC5A, GSTP1, GYPC, HBB, HBD, HBEGF, HEY1, HMOX1, HOPX, HPGD, HSPA1A,
HSPB8, IER5, IKBKE, IL1RN, IVL, JMJD6, JPT1, KDM6A, KLF2, KLF6, KLF7, KLK7, KRT1, KRT13, KRT14, KRT15, KRT16, KRT17, KRT5, KRT6A, KRT6B, KRT7, LAMC2, LAMP5, LCN2,
LPXN, LRP4, LTF, LXN, LY6D, LYPD3, MAL, MARCKSL1, MKNK2, MME, MMP9, MPO, MT1X, MT3, MX1, MYBPC1, MYO1B, MYOM2, NEBL, NFATC3, NFKBIA, NIP7, NOLC1, NOP16, NPIPB3,
NTRK2, OGFOD1, P3H2, PDE4B, PHLDA3, PI3, PLIN3, PLLP, PLP1, PLS3, POPDC3, POSTN, PPBP, PRG2, PTPRE, PTX3, RAB38, RABGGTB, RBM34, RBMS1, RBP1, RGCC, RGS1, RGS4, RHCG,
RIOK3, RPL36, RPP40, RPS17, RPS27L, RRAGD, RUFY2, S100A11, S100A12, S100A2, S100A7, S100A8, S100A9, S100P, SASH1, SCEL, SELL, SERPINB1, SERPINB2, SERPINB3, SERPINB4, SERPINB5, SH3BGRL3, SH3GLB1, SKAP2,
SLC2A3, SLC31A2, SLC4A1, SLC6A14, SLPI, SNCA, SPINK5, SPRR1A, SPRR1B, SPRR2B, SPRR3, SPRY2, SRGN, SRPX2, STAR, STEAP1B, STK10, TACSTD2, TCN1, TFPI2, TFRC, THBD, THBS4, TMEM45A, TNFAIP3,
TNNC1, TP53I3, TP63, TPBG, TPM4, TRH, TRIM22, TRIM29, TSPAN1, TTN, TWIST1, UPK1B, UQCRH, USP36, WIPI1, YRDC, ZDHHC6, ZMAT3, ZNF160, ZNF185, ZNF426, ZNF652

Down-regulated or lower (250):
ACKR1, ACTB, ADAMDEC1, ADH1B, ADH1C, AGR2, AKR1C4, ALDH1A1, AMDHD2, AMIGO2, ANG, ANKRD10, AP2B1, APLP2, ARG2, ASNS, ASPM, BAD, BIK, C1R, C2, CADM1, CAMKK2, CASP10, CD1E,
CD302, CDC20, CDK19, CENPU, CEP55, CFB, CFH, CHEK2, CHN2, CHPT1, CKB, CLEC10A, CLEC3B, CLU, CNR1, COBLL1, COL6A2, CP, CPM, CPS1, CPVL, CRLF1, CRNKL1, CST3, CXCL10,
CXCL11, CXCL9, CYB5R3, CYP1B1, CYP2E1, CYP3A4, CYP3A7, DEFA5, DEK, DEPP1, DHFR, DNM1L, EFNA1, EFNB2, EFR3A, EHMT2, EIF1AY, EIF5A, EPCAM, EPS8, FABP1, FAM3C, FANCG, FASN, FBXO21,
FGFR3, FGL2, FMR1, FOXA1, FOXF1, FRY, FUCA1, FUT9, GANAB, GC, GLUD1, GNA11, GNAS, GPM6A, GPR88, GPRC5B, GPX3, GRAMD4, GRIA2, GSTT1, GUCY1A1, HELLS, HMGB2, HMGB3, HNMT,
HNRNPH2, HSD11B1, HSD17B4, IDO1, IGF2BP3, IGFBP1, IGFBP2, IGFBP5, INSIG1, INTS6, IQSEC1, JCHAIN, KANK1, KANK2, KDM5D, KIF11, KIF1B, KLK2, KRAS, KRT18, KRT8, L1CAM, LBR, LDLRAD4, LEPR,
LGALS4, LGR5, LTBP3, LUM, MBL2, MED13L, MEST, MFF, MOGS, MRPS16, MYBL1, NBEA, NCOA2, NDC80, NEK2, NEUROD1, NFATC1, NFIB, NFKBIE, NMU, NPY, NPY1R, NUCKS1, NUSAP1, OGT,
OLFM1, OLFM4, PACSIN2, PBLD, PBX1, PCK1, PCK2, PCP4, PDE10A, PDE9A, PDGFRA, PLA2G2A, PLAAT3, PLD3, PLEKHF2, PLPPR1, PNOC, PRC1, PRKACB, PRKAR2B, PRKCZ, PSIP1, PTP4A3, RACGAP1, RAD23B,
RBPMS, RCAN2, REEP1, REG1A, REG1B, REG3A, RERE, RNASE1, RNF130, RNF167, RPS4Y1, RSBN1, RTN1, SCD, SCN3A, SDF4, SELENOP, SERPINA7, SERPINF1, SERPING1, SH3BP4, SH3GLB2, SHLD2, SHTN1, SIDT2,
SLC24A3, SLC29A1, SLC2A2, SLC38A1, SLC38A4, SLC3A1, SLC7A8, SMAD6, SNX10, SORBS1, SOX11, SPON1, SPON2, SST, SSX1, SSX2IP, ST18, SUN1, SYNE2, SYNGR3, TACC3, TAF15, TBC1D12, TBL1X, TFPI,
THAP12, TM9SF3, TMEM106B, TMEM106C, TMEM158, TMEM176B, TMEM259, TMPRSS3, TMSB15A, TOP2A, TOP2B, TOX3, TPD52, TRIM2, TSPAN4, TSPAN8, TXNIP, UBE2S, USP7, USP9Y, VWA1, ZBTB18, ZBTB38, ZDHHC4, ZWINT

Set: ZG16
